Organism: Homo sapiens
Source: Enrichr library Sciplex Drug Perturbation Signatures 2025
Set type: genes differentially expressed after treatment with a drug or compound
Resource: https://jaspar.elixir.no/

Up-regulated or higher (499):
ABCB9, ABHD18, ABL1, ACACA, ACD, ACTG1, ACTN4, ACTR3, AFG2A, AHCYL1, AK1, AKAP8L, ANAPC1, ANAPC16, ANKRD11, ANKRD27, ANO6, APLP2, APOE, APTX, ARCN1, ARF1, ARHGAP24, ARPC1B, ASPM,
ASXL2, ATAD2, ATAD3B, ATG5, ATP2B1, AUH, B3GAT3, BABAM2, BACH2, BAIAP2L1, BAZ1B, BCLAF1, BCR, BRD4, BRIP1, BTBD1, BUD23, CALCOCO2, CALR, CAMKMT, CANX, CAPN7, CARS1, CASP2, CBX5,
CCDC12, CCDC88A, CCT2, CCT3, CCT4, CD164, CD46, CD47, CD55, CDC42BPA, CDC5L, CDK6, CDKAL1, CENPF, CENPV, CHAF1A, CHD4, CHML, CHORDC1, CHPF, CHST11, CKAP5, CLASP2, CLIC4, CLSPN,
CLSTN1, COLGALT1, COPA, COPB2, COX4I1, CPQ, CRKL, CRTAC1, CSNK1A1, CSNK1G2, CSNK2A2, CTNNB1, CTSC, CTTN, CUX1, CYBA, DCAF7, DCP2, DDX10, DDX46, DDX6, DEK, DENND5B, DFFA, DHDDS,
DHX8, DLG5, DMD, DNAJB14, DNPEP, DPM1, DYNC1LI1, E2F3, EIF2S2, EIF3H, EIF3J, EIF3L, ELF2, ENO1, EP300, ERBIN, ERGIC2, ERI1, ETFA, EVL, EZR, FAF2, FAM133B, FAM168B, FAM20B,
FAM78A, FANCA, FBXL13, FBXW7, FNBP4, FNDC3B, FOXO3, FOXRED1, FRMD8, GAB2, GABPB1, GABRG3, GALNT11, GALNT5, GANAB, GAPVD1, GATA2, GATAD2A, GDI2, GINM1, GLE1, GMDS, GMPR, GNGT1, GON4L,
GORASP2, GPC5, GRIN2D, GTF2E2, H1-10, HBG1, HBG2, HCFC1, HELB, HELZ, HLTF, HM13, HMBOX1, HMGA1, HMGXB4, HMOX2, HNRNPA1, HNRNPM, HNRNPU, HPS5, HSP90AA1, HSP90B1, IARS1, IBTK, IFT172,
IGF2BP3, IGSF1, IKZF1, IMMP1L, INPP4A, IPO7, IQCB1, IREB2, ITFG1, ITGB1, ITSN2, KHDC4, KIF13A, KIF1B, KLHDC4, KLHL8, KMT2E, KNTC1, KPNA1, KPNA6, LAPTM4B, LAPTM5, LBR, LCLAT1, LDHA,
LDLRAD3, LEPROT, LIMS1, LMBR1, LMBRD1, LONP1, LRP1B, LTAP1, LUC7L, MACROH2A1, MAD1L1, MAML2, MANBA, MAP1B, MAP2K4, MAP3K20, MAPK8, MAPRE2, MARCHF7, MARK2, MAVS, MDK, MED13L, MED24, MIB1,
MIS18BP1, MKI67, MLXIP, MMP12, MON2, MORC2, MORC3, MRPL13, MRPL20, MRPL37, MRPS25, MRPS35, MSH3, MTERF1, MTHFD2, MTHFD2L, MTHFR, MUSK, MYCBP2, MYO18A, MYO1F, MYO9B, NAA25, NAP1L1, NARS1,
NBAS, NCK2, NCOA2, NCOA3, NCOA6, NECTIN2, NEDD4, NEO1, NETO2, NFE2L2, NFX1, NGLY1, NIBAN2, NIPSNAP2, NKTR, NLK, NOP58, NR3C1, NT5C3A, NUCB1, NUP153, NUP160, NUP54, NUP62, NUP88,
NUP98, OARD1, OAZ1, ODR4, OGA, OLA1, OPHN1, ORC5, P4HB, PAFAH1B1, PAFAH1B2, PAN3, PARK7, PCM1, PDIA3, PDLIM5, PDZD8, PEAK1, PEX14, PFKFB4, PHIP, PHYKPL, PIP4K2A, PKN1, PLCL1,
PLPBP, POFUT3, POLR1A, POLR1B, POLR2D, POLR3A, POM121, PPIB, PPIG, PPIL4, PPP1R14B, PPP1R9B, PPP2R5A, PPP2R5C, PPP3CB, PRAME, PRKCA, PRP4K, PRRC2B, PSMA1, PSMC3, PSMD12, PSME3IP1, PTGES2, PTPN1,
PTPN11, PTPRA, PTPRH, PTRH2, QPRT, RAB10, RAB1A, RABEP2, RANBP2, RAP1B, RBM33, RBM4, RBM41, RBM6, RBMX, RCOR1, REV3L, RFWD3, RHOBTB3, RIOK3, RMDN3, RNF216, RNF24, RNF41, RNPS1,
RPL18, RPL32, RPL37, RPLP0, RPLP1, RPLP2, RPS11, RPS13, RPS23, RPS25, RPS5, RPS6, RPS6KA1, RPS6KA3, RPS6KB1, RPS8, RRP1B, RSF1, RSL1D1, RSRP1, RTN3, SAE1, SAMD4A, SAMD8, SATB2,
SCAF11, SCAMP3, SCAP, SCD, SELENOO, SENP6, SEPTIN6, SERBP1, SF3B5, SFXN1, SLC29A2, SLC35E1, SLMAP, SMAP2, SMARCAD1, SMARCC1, SNAP29, SNRNP200, SNRPA1, SNRPB, SOD2, SORCS1, SORT1, SPAG9, SRBD1,
SRGN, SRRT, SSH2, SSR3, SSX3, STAT3, STAT5A, STAU1, STEAP1B, STIM1, STRBP, STRN, STT3A, SUMO2, SUPV3L1, TAMM41, TANGO2, TANGO6, TAOK3, TARS1, TBC1D5, TBCE, TCF20, TDP2, TENM1,
TEX10, TFAM, TGFB1, TIMM17A, TM9SF4, TMBIM6, TMEM120B, TMEM123, TMEM192, TMEM33, TMEM41A, TMEM97, TMOD1, TMPO, TNFRSF1B, TNIK, TPD52L1, TPR, TPT1, TRA2A, TRIM28, TRIM44, TRIP11, TSG101, TTC28,
TUBB6, TWSG1, TYW1, U2SURP, UBA2, UBAP2, UBE2B, UBE2D3, UBE2E1, UBE2G2, UBE3C, UBN2, UFL1, UHMK1, UNK, UQCRH, URB1, URI1, USO1, VDAC2, VIM, VPS13C, VPS41, WDR4, WSB1,
WWOX, XKR3, XPO1, XPO6, XRCC6, YDJC, YTHDF2, YWHAE, YWHAG, ZBTB35, ZBTB44, ZFC3H1, ZFYVE28, ZMYM2, ZNF100, ZNF146, ZNF260, ZNF280D, ZNF33B, ZNF367, ZNF611, ZNF638, ZRANB2, ZSCAN12

Down-regulated or lower (499):
ABCC4, ABHD2, ABI2, ADAM10, ADAMTS3, ADD1, ADNP, AFF4, AGAP1, AGPAT5, AHCYL2, AMOTL1, ANK1, ANKIB1, ANTXR2, AP2A2, ARHGAP15, ARHGAP6, ARHGEF12, ARID4A, ARID4B, ARIH1, ARL15, ARRB1, ASAP1,
ASCC3, ATF7IP2, ATP1B3, ATP2A2, ATP6V0A1, ATRN, ATXN7L1, B2M, BAZ1A, BAZ2B, BIRC6, BLTP3A, BMP2K, BOD1L1, BRAF, BRAT1, BRWD1, BTAF1, BTRC, BUB1B, BZW2, CASK, CASS4, CATSPERB, CBFA2T3,
CCDC138, CCDC91, CCM2, CCND3, CCNI, CDC25C, CDC27, CDC42SE2, CDC7, CDCA8, CDCP1, CDK13, CDK17, CDK5RAP2, CDK8, CDS2, CENPE, CEP152, CEP350, CFAP161, CFAP299, CHD9, CIAO1, CLCN7, CLIC1,
CLIP2, CLYBL, CMIP, CNDP2, CNOT2, COG5, CPEB1, CR1L, CRPPA, CTBP2, CTDSPL, CTNND1, CUL1, CUL3, DDIT4, DDOST, DDX1, DENND4A, DGCR8, DIAPH1, DIP2B, DNA2, DNAH14, DNAJC11, DNAJC9,
DNASE2, DPP8, DTNBP1, DYRK1A, ECE1, ECPAS, EDARADD, EEFSEC, EFCAB14, EFL1, EFTUD2, EGLN1, EIF2S3, EIF4A1, EIF4B, EIF4G3, ELP3, ENOSF1, ENPP3, EPRS1, ERCC8, ERGIC1, ERI3, ETV1, EVI5,
EWSR1, EXOSC10, EXT1, EZH2, FAF1, FAM13A, FANCD2, FASTKD1, FBXL18, FBXL20, FBXW11, FDFT1, FDPS, FER, FHIT, FKBP5, FLNA, FTL, FUS, FXN, FYB1, GABPB2, GATAD2B, GCC2, GCLM,
GDA, GDNF, GGPS1, GGT7, GIGYF2, GLMN, GLUL, GLYR1, GNAQ, GNAS, GNB1, GNPTAB, GOLM2, GPBP1, GPCPD1, GPR107, GRAP2, GSE1, GSTCD, GTF2I, GTF2IRD1, GTPBP10, GYS1, HADHA, HBS1L,
HECTD4, HERC4, HNRNPA3, HNRNPC, HNRNPH1, HNRNPR, HP1BP3, HSP90AB1, HSPD1, HSPG2, IPO9, JAK2, JARID2, KAT6A, KAT6B, KATNBL1, KCNQ5, KDM2A, KIAA1958, KIF2A, KIFC3, KMT2A, KMT5B, KRT18, KRT19,
KRT8, KYAT3, LAMP2, LARP1, LASP1, LMNB1, LOC112694756, LRBA, LRP10, LRP12, LRP8, LRPAP1, LRRC8B, LRRFIP1, LYRM4, MACC1, MACF1, MAN1A1, MAP3K4, MAP3K5, MAP4, MAP4K4, MAPK1, MAPKAPK5, MBD5,
MBOAT2, MCL1, MDN1, MECP2, MED12, MED13, MEF2C, MESD, METTL8, MGA, MGST2, MICU1, MINDY2, MOB3B, MORF4L2, MRPS27, MRRF, MTCL2, MTMR12, MVD, MYO19, MYO1D, MYSM1, NACA, NALF1,
NARS2, NCALD, NCAM2, NCOR2, NEDD4L, NEMP1, NFAT5, NFATC3, NFIA, NOL4L, NPM1, NPRL3, NR6A1, NSD2, NSMAF, NSMCE2, NUMB, NUP210, OTUD7B, P2RX1, PACS1, PANK2, PARD3, PCF11, PCSK7,
PDE4D, PDE4DIP, PDIA6, PDS5A, PDSS1, PFKP, PHACTR4, PHF14, PI4KB, PICALM, PIGG, PIK3CA, PITPNM2, PKIB, PKN2, PLCB1, PLEKHB2, POLR3E, POT1, POU2F1, PPARD, PPHLN1, PPM1E, PPP3CA, PPP6C,
PPP6R2, PRC1, PRCC, PRKAA1, PRKCSH, PRKDC, PRKRIP1, PRMT3, PRR16, PSMA5, PSME4, PTGES3, PTPN2, PTPN7, PTPRC, PTPRS, PUM1, QKI, R3HDM1, RABEP1, RABGAP1, RAC2, RAD51B, RAD9A, RAPGEF2,
RASSF3, RBBP8, RBM14-RBM4, RBM15, RBM20, RBM25, RBM26, RC3H1, RCC2, RCCD1, RDX, RERE, RFX3, RHOH, RHOT1, RICTOR, RNASE3, RNF138, RNF157, RNF169, ROCK1, RPL19, RPL6, RPN2, RPS10,
RPS6KA5, RPS6KC1, RSBN1L, RTN4, SACK1A, SAMSN1, SBF2, SCAI, SCFD2, SCN9A, SENP5, SENP7, SEPTIN11, SEPTIN9, SETD2, SETX, SF3A3, SGO2, SHLD1, SHTN1, SIK3, SIRAL2, SKIC3, SLC13A3, SLC1A5,
SLC20A1, SLC20A2, SLC25A12, SLC25A13, SLC25A37, SLC25A42, SLC27A4, SLC2A3, SLC38A1, SLC38A2, SLC39A11, SLC44A5, SLC6A6, SLC7A11, SMC6, SMURF1, SMYD3, SND1, SNRPD2, SNX1, SNX9, SOS1, SOX6, SPATA17, SPECC1,
SPG11, SRSF3, SRSF4, SSBP1, SSBP3, ST3GAL2, ST8SIA6, STAT2, STK24, STXBP4, STXBP5, SUSD1, SYTL2, TAF1B, TAF2, TAF4B, TASOR2, TBL1X, TCAIM, TET1, TFCP2, TFRC, TGFBR1, TGOLN2, THOC2,
TIMM44, TIMP1, TLK1, TLN1, TMEM135, TMEM41B, TMEM50B, TNFRSF10B, TNKS, TOX4, TPST2, TRAPPC10, TRIP12, TRPM7, TSEN2, TTC7B, TTF2, TUBD1, TUBGCP2, UBE2L3, UBE3D, UBE4B, UBR1, UBR4, UBR5,
UCK2, UGGT2, UROD, USP15, USP32, USP45, VAPA, VARS1, VASP, VDAC1, VOPP1, VPS13A, VPS35, WARS1, WDR20, WDR26, WDR44, WDR7, WWP1, XPNPEP3, XRCC4, YAF2, YES1, YTHDF3, YWHAZ,
YY1, YY1AP1, ZC3H13, ZC3H18, ZC3H3, ZC3H7B, ZCCHC14, ZCCHC7, ZCCHC8, ZDHHC14, ZEB2, ZFAND3, ZFPM2, ZHX3, ZMYM4, ZMYND8, ZNF148, ZNF292, ZNF346, ZNF445, ZNF562, ZNF654, ZSCAN5A, ZZZ3

Gene set: K562 AMINOGLUTETHIMIDE 1ΜM 24H
